GSE234647 1 V 3 REGORAFENIB HUMAN
Homo sapiens, Enrichr library RummaGEO DrugPerturbations 2025

Study: GSE234647
Set type: genes differentially expressed after treatment with a drug or compound
Resource: https://rummageo.com/

Up-regulated or higher (973):
ABAT, ABCA1, ABCA12, ABCC2, ABCG2, ABHD2, ABHD6, ACP6, ACSM3, ACVR1, ACVR1C, ADAM9, ADAMTS12, ADAMTS18, ADAMTS9, ADGRF1, ADGRG1, ADGRG6, ADORA2B, AEBP2, AGPAT3, AGPAT5, AGPS, AIG1, AIMP1,
AK5, AK6, AK7, AKR1B10, ALDH3A2, ALG5, AMDHD1, ANAPC16, ANGEL2, ANGPT1, ANKFY1, ANKMY2, ANKRA2, ANKRD18A, ANKRD18B, ANKRD28, ANKRD33B, ANKRD34B, ANKRD37, ANKRD62, ANKZF1, ANXA13, ANXA5, APOL6, APPL1,
APTX, ARAP2, ARFGAP3, ARFGEF1, ARFGEF3, ARGLU1, ARHGAP29, ARHGEF19, ARIH2, ARL10, ARL13B, ARL14EP, ARL4C, ARL6IP5, ARL6IP6, ARMC1, ARMC3, ATE1, ATG7, ATP10A, ATP1B1, ATP2C1, ATRIP, ATXN7, AUTS2,
B4GALT5, BAMBI, BAX, BBX, BCL10, BCL9L, BDP1, BHLHE41, BHMT2, BIRC3, BKGD, BNIP3, BOC, BRD10, BRIP1, BTG3, BTN3A3, C1GALT1, C1orf21, C1orf226, C3orf80, C8orf88, C9orf72, CA2, CADPS2,
CALHM6, CANX, CARMIL1, CASR, CBR1, CBX3, CC2D2A, CCAR2, CCDC110, CCDC174, CCDC198, CCDC34, CCDC82, CCDC93, CCL20, CCNL1, CCT6A, CD46, CD47, CD68, CDC14A, CDC37L1, CDX2, CEBPZ, CENPS-CORT,
CEP126, CEP290, CEP89, CFAP68, CHD1, CHKA, CHMP2B, CHMP4C, CHMP5, CHRM3, CHST2, CHST3, CLBA1, CLCN4, CLDN23, CLEC7A, CLIC2, CLIP4, CLN3, CLN8, CLTRN, CMC1, CMC4, CMTM6, CMTM7,
CNBP, CNIH4, CNOT7, CNPY2, CNTLN, COL6A1, COLEC11, COMMD3, COPB1, COPB2, COX11, COX19, COX6A2, CP, CPAP, CPE, CPNE4, CPPED1, CREB3L4, CRLF2, CRYM, CRYZ, CSDE1, CSPP1, CTBS,
CTNNB1, CTSB, CTSS, CUL4A, CUL4B, CWC15, CWC27, CXCL3, CXorf38, CXXC1, CXXC4, CXXC5, CYB5R3, CYFIP1, CYSLTR1, CYYR1, DCDC1, DCP1A, DCTN6, DDX1, DDX55, DENND4C, DIPK1A, DIS3, DMAC1,
DMBX1, DMGDH, DNAAF11, DNAH14, DNAJB14, DNAJC1, DNAJC19, DNAJC28, DNAJC5B, DNAJC5G, DNAJC8, DNTTIP2, DOCK5, DPY19L1, DPY30, DPYD, DPYSL2, DSC3, DSPP, DTWD1, DYNC1LI1, DYNLT4, EBAG9, EBF1, EFHD2,
EFNB1, ELOF1, ELOVL4, ELP3, EMP1, EMSY, ENC1, EOLA1, EPDR1, ERAP1, ERC2, ERICH1, ERICH5, ERO1B, EXPH5, EYA1, EZR, F2RL2, F8, FA2H, FABP5, FAM110C, FAM110D, FAM120AOS, FAM161A,
FAM162A, FAM219A, FAM227A, FAM227B, FAM241A, FANK1, FBXL8, FBXO25, FBXO4, FCGR2A, FCHO1, FDFT1, FGB, FGF14, FGFR1, FGFR2, FGG, FKBP14, FLACC1, FN1, FOXA1, FOXD1, FOXJ1, FOXO1, FRMD4B,
FTCDNL1, FUBP1, FXYD2, FYB1, FYN, FZD1, GABARAPL1, GAGE12C, GAGE12D, GAGE12E, GAGE12F, GAMT, GAREM1, GBP2, GBP4, GBP5, GBP7, GCLM, GET1, GFI1B, GGT1, GLB1, GLI1, GLIS3, GNAL,
GNB4, GNE, GNG2, GOLGA4, GOLGA7, GOLGA7B, GORASP1, GPAT4, GPBP1, GPC3, GPKOW, GPR160, GPR176, GPR180, GPR19, GPR85, GPRC5A, GRB14, GRIP2, GSDMD, GSR, GSTA1, GTF2B, GTF2E2, GTF3C3,
GTPBP8, H4C15, HAS2, HAUS6, HDGFL3, HECTD2, HECW2, HERC2, HERC5, HHAT, HIGD1A, HLA-DRB1, HLF, HLTF, HMBOX1, HMGXB3, HMGXB4, HNMT, HNRNPDL, HNRNPLL, HOMER1, HOXA1, HOXB6, HOXC13, HPGD,
HPS3, HPS4, HSPA4L, HTATSF1, HTRA2, ID2, IER5, IFT57, IFT70A, IFTAP, IGF1R, IGFBP1, IGFBP3, IL10RB, IL15, IL1B, IL6R, IL7, IMPA1, INCA1, ING5, INSIG2, INTS10, INTS2, INTS3,
IQCJ-SCHIP1, IQSEC1, IRX3, ISM1, ITGA4, ITM2A, JAGN1, JAK1, JUN, KATNAL1, KBTBD2, KBTBD7, KCNG1, KCNJ8, KCNK1, KCTD6, KDM6A, KHK, KIAA1143, KIF21A, KIF5C, KLF12, KLF5, KLHL30, KREMEN1,
KRT222, LACTB2, LAMA4, LARGE1, LARP7, LCA5L, LDAH, LDHB, LEKR1, LEPROT, LEPROTL1, LGI1, LGR4, LHFPL2, LHX9, LIAT1, LIFR, LIN7A, LMBRD2, LMO4, LNX1, LPAR3, LRAT, LRP6, LRRC34,
LRRCC1, LRRFIP2, LUM, LYPD6, LYPLAL1, LYSMD2, MACIR, MACROD2, MACROH2A2, MAGEH1, MAN1A1, MAN1A2, MANF, MAP1B, MAP3K1, MAP4, MAP7, MAPK8IP2, MARCHF7, MAT1A, MATCAP2, MATN2, MATR3, MCAT, MCFD2,
MCL1, MDFIC2, MDH1B, MED18, MED29, MED7, MEIOB, MERTK, METTL23, METTL6, MFAP3L, MFAP4, MFHAS1, MFN1, MGAT4A, MIF4GD, MIOS, MISO1, MITF, MKRN2, MLEC, MLXIPL, MMACHC, MMD, MMP1,
MMP16, MMP7, MOB3B, MOCOS, MOCS1, MORC3, MOXD1, MRPL10, MRPL16, MRPL49, MRPS17, MRPS27, MRPS35, MRPS5, MRRF, MSL3, MSL3B, MTDH, MTMR7, MTMR9, MTREX, MZF1, N4BP2, NAP1L1, NAP1L2,
NCAM2, NCCRP1, NCKAP1, NDFIP2, NDRG4, NDUFB4, NDUFB6, NEBL, NECAB1, NEK3, NES, NFKBIA, NFX1, NICN1, NID1, NIPA1, NKTR, NKX2-8, NKX6-1, NLRP1, NME6, NME7, NMI, NMNAT2, NMRK1,
NMT2, NMU, NOAZFP, NOTCH2, NOTCH2NLC, NPHP1, NPIPB6, NPNT, NR1D2, NR1I3, NRG1, NRIP1, NRK, NSMCE3, NTN4, NTPCR, NUCB2, NUP160, ODF2L, ODR4, OFD1, OR2I1, OR4D1, OR6C75, OR7A17,
OSBPL8, OSGIN2, OSMR, OSTC, OTUB2, OXR1, P4HTM, PABPC4L, PADI1, PAG1, PALM2AKAP2, PALS2, PAQR5, PARM1, PARPBP, PBDC1, PCDH11Y, PCDHA5, PCDHGB1, PCF11, PCM1, PDCD10, PDCD6IP, PDE7A, PDGFA,
PDGFC, PDHA1, PDK3, PEAR1, PECR, PFDN1, PGBD5, PGGT1B, PHF14, PHYHIPL, PICALM, PIGP, PIGU, PIP4K2A, PIP4P2, PIR, PKIA, PKIB, PLA1A, PLA2G12A, PLAAT3, PLAT, PLBD1, PLCL2, PLEKHA5,
PLEKHA7, PLEKHS1, PLIN2, PLIN4, PLK2, PLOD2, PLPP3, PLSCR1, PLSCR4, PNMA2, PNMA8A, POC5, POF1B, POLR2E, POMP, PPARG, PPIG, PPP1R12A, PPP1R15B, PPP2R2A, PPP2R2C, PPP4R2, PRDX1, PRKAA2, PRKCI,
PRKD3, PROSER2, PRPF38A, PRPF38B, PRRG4, PRSS8, PSIP1, PTCD2, PTCHD1, PTGFRN, PTHLH, PTK2, PTP4A2, PTPMT1, PUM1, PUM3, PUSL1, PWP1, RAB11FIP1, RAB1A, RAB2A, RAB40B, RAB5A, RAB7A, RABIF,
RAD17, RALA, RAP2C, RARB, RARS1, RASEF, RASSF6, RAX2, RB1CC1, RBFOX1, RBM11, RBM20, RBM47, RBMS1, RBMXL1, RBP4, RBPMS, RBSN, RCAN3, RDH10, REELD1, RELN, RETREG1, RFTN1, RGCC,
RGPD1, RGS22, RHBDL3, RHOBTB2, RIC1, RIGI, RIMKLA, RIMKLB, RIPK2, RIPOR2, RLIG1, RMDN1, RMND5A, RND1, RNF13, RNF144A, RNF2, RNF214, RNF44, ROBO1, RORA, RP9, RPA3, RPAP3, RPEL1,
RPF1, RPGR, RPIA, RPL14, RPL15, RPL22L1, RPL5, RPL7, RPS20, RPS6, RPSA2, RPUSD3, RSL24D1, RSPH10B2, RSRC2, RUNX1, RUNX3, RUVBL1, RYBP, SAMD4B, SAMD5, SAP30BP, SARAF, SCAI, SCIN,
SCML2, SCML4, SCN2B, SCRN3, SEC14L4, SEC62, SELENOF, SEMA4G, SEPTIN7, SERPINA1, SERPINA5, SERPINE2, SESTD1, SETD5, SFMBT1, SGK3, SH2D4A, SH3BP5, SH3GLB1, SHLD3, SIKE1, SINHCAF, SIPA1L3, SKAP2, SLC12A6,
SLC13A5, SLC16A4, SLC16A9, SLC1A1, SLC23A1, SLC25A36, SLC27A3, SLC28A2, SLC2A10, SLC2A3, SLC38A4, SLC39A1, SLC39A14, SLC4A4, SLC4A7, SLC52A1, SLC6A6, SLC71A1, SLC8A1, SLCO1B3, SLCO2B1, SMARCA5, SMCO3, SMIM22, SMN1,
SNAP29, SNX10, SNX2, SNX20, SOX6, SP140, SPART, SPCS1, SPRYD4, SRC, SRFBP1, SRP72, SRPX2, SRSF5, SS18L1, SSR3, ST13, ST6GALNAC3, STARD3NL, STAU2, STEAP4, STOM, STOX2, STRN3, STT3B,
SUCLG1, SUGT1, SUMO1, SUN3, SWAP70, SYNPO2, SYT16, TADA2A, TADA3, TAFA2, TANC2, TASOR, TBC1D9, TBCA, TC2N, TCP11L1, TDG, TDRP, TEC, TERF1, TGFBI, TGFBR2, TGFBR3, THAP1, THAP9,
THOC7, THUMPD2, THUMPD3, TIMMDC1, TINAG, TJP1, TKT, TLN1, TLR1, TLR3, TM4SF4, TMA16, TMA7, TMBIM4, TMC5, TMC8, TMCC3, TMEM123, TMEM144, TMEM163, TMEM18, TMEM186, TMEM232, TMEM35B, TMEM68,
TMF1, TMPRSS3, TMTC2, TNFAIP3, TNFAIP6, TNFRSF10B, TNFRSF10D, TNFRSF9, TNIK, TNIP1, TNNC1, TNPO1, TOPORS, TPD52, TPGS1, TRABD2A, TRAF4, TRAK1, TRIM26, TRIM33, TRIM69, TRIT1, TRMT10A, TRMT10B, TRMT2A,
TRNAU1AP, TRPC5, TSC22D2, TSPAN6, TSTD2, TTLL7, TUBB2B, TUBGCP5, TUSC3, TXN2, TYSND1, TYW5, U2SURP, UBAP2, UBD, UBE2D1, UBE2D3, UBE2E1, UBE2E2, UBE2R2, UBE2V2, UBE3A, UBL3, UBR5, UCN2,
UGDH, UPK1B, USP13, USPL1, UTP3, UTP6, UVRAG, UXS1, VANGL1, VAV3, VCAN, VCF2, VEZF1, VGLL3, VGLL4, VHL, VPS13B, VPS35, VPS37A, VTI1A, VWC2, WARS2, WBP4, WDR31, WEE1,
WNK3, WWP1, XKR9, XPC, XPR1, YEATS4, YOD1, YWHAQ, ZBED4, ZBTB10, ZBTB11, ZBTB14, ZBTB16, ZC2HC1A, ZC3H15, ZCCHC7, ZCCHC9, ZCWPW1, ZDBF2, ZDHHC2, ZEB2, ZFAND1, ZFAND5, ZFAT, ZFYVE21,
ZG16, ZHX1, ZMAT1, ZNF12, ZNF142, ZNF281, ZNF33A, ZNF33B, ZNF382, ZNF385C, ZNF41, ZNF48, ZNF518A, ZNF587B, ZNF608, ZNF652, ZNF696, ZNF703, ZNF717, ZNF780A, ZNF780B, ZNF860, ZNG1A
